# MCF7 UNC0379 10UM 24H

Organism: Homo sapiens
Source: Enrichr library Sciplex Drug Perturbation Signatures 2025
Set type: genes differentially expressed after treatment with a drug or compound
Resource: https://jaspar.elixir.no/

Up-regulated or higher (499):
ABCA12, ABCC3, ABCC5, ABCF1, ABL2, ABTB2, ACAA2, ACADVL, ACER2, ACER3, ACLY, ACSS2, ADGRG1, ADGRL1, ADGRV1, AFF4, AGR2, AHNAK, AKAP9, AMFR, ANXA2, ARHGAP5, ARHGEF3, ARID5B, ARPP19,
ARRDC1, ATMIN, ATOSA, ATP1B1, ATP2A3, ATP2B1, ATP5F1C, ATP5MF, ATP6AP1, ATP6V0D1, ATRX, AUH, AURKAIP1, B4GALT1, BAG1, BCAR1, BHLHE40, BRD10, BRD4, BSDC1, BSG, BZW1, C1QTNF6, CALM2, CALU,
CAPN8, CARHSP1, CCDC137, CCDC6, CCDC83, CCDC93, CCN5, CCND1, CCSER1, CD164, CD24, CD63, CDPF1, CEACAM6, CEMIP2, CENATAC, CEP350, CHML, CHPF, CHSY1, CKAP4, CLCN7, CLDN3, CLSTN1, CLU,
COASY, COL12A1, COPB2, COX6A1, COX6B1, COX7A2, CREBBP, CRK, CSDE1, CTNNA3, CTSD, CTSH, CUEDC1, CYP1B1, DBI, DCLK1, DCTN1, DDB2, DDOST, DDX24, DDX41, DDX5, DGCR2, DGKZ, DHCR24,
DHCR7, DIDO1, DIPK2A, DLG5, DMWD, DNAJC1, DNAJC2, DNM1, DRAM1, DSCAM, DSPP, DST, DYNC2H1, DYNLT3, DYRK1B, EDEM3, EEF1A1, EEF1A2, EEIG2, ELOB, ELOVL6, EML4, EPHX1, EPPK1, ERBB2,
ERBB4, ERC2, ERP44, FADS2, FAM107B, FASN, FBP1, FBXW11, FDFT1, FDPS, FGF13, FIGN, FKBP8, FOSL2, FOXA1, FRMD4B, FRYL, FTH1, FTL, FTSJ3, FUT8, FXYD3, GATA3, GDF15, GHITM,
GIGYF2, GLCCI1, GLRX3, GLUL, GNA14, GNAS, GNB1, GNS, GOLGA2, GOLGA4, GOLGB1, GPR137C, GPRC5A, GPX2, GRINA, GRN, GSTM3, GTF2F1, GULP1, H2AC6, H2BC5, H2BC8, H4C8, HDAC2, HECTD4,
HID1, HIF1A, HINT1, HMGCR, HMGCS1, HNRNPA0, HNRNPU, HNRNPUL2, HS6ST1, HSPB1, IBTK, IDI1, IER2, IER5L, IGFBP4, IGFBP5, IGSF1, IGSF3, IL17RA, INSIG1, INTS15, IQGAP1, IRS1, ISYNA1, ITGA2,
ITGA3, ITPRID2, ITSN2, KANK2, KANTR, KDM4B, KDM5B, KIAA1217, KIAA1671, KIF1C, KRR1, KRT18, KRT8, KYNU, LATS2, LDHA, LDLR, LGALS12, LMAN1, LONP2, LPIN1, LRIG1, LRP10, LRPAP1, LRRFIP2,
LSR, LTBP1, LUC7L, LURAP1L, LYRM2, MAF1, MAN1A1, MAN2A1, MAP1LC3B, MAP3K1, MARCKS, MARCKSL1, MBNL2, MBTPS1, MCFD2, MCUR1, MDK, MDM2, METAP2, METTL9, MGST1, MID2, MIDEAS, MLPH, MPDU1,
MRPS5, MSMO1, MTG2, MUSK, MVD, MYH9, MYLIP, MYO1B, MYOF, NAALADL2, NACC2, NBEA, NCBP3, NDUFA13, NDUFB4, NECTIN2, NFAT5, NFE2L1, NFKBIA, NGDN, NINJ1, NLK, NPC2, NPLOC4, NPTN,
NPY1R, NQO1, NR2F2, NR3C1, NRXN2, NTMT1, NTN4, NUFIP2, OBSL1, ORAI2, ORMDL2, OS9, OSBPL2, OST4, P2RX4, PABPC1, PAPOLA, PAPSS2, PCDHB16, PCSK1N, PCYOX1, PCYT2, PDE8A, PERP, PGM2L1,
PGP, PGPEP1, PGRMC2, PHB1, PHLDA3, PHPT1, PICALM, PIEZO1, PITRM1, PKM, PLXND1, PNRC1, POLDIP3, POLR2B, POLR2L, PPFIA1, PPFIBP1, PPIA, PPM1D, PPP1CA, PPP1R10, PPT1, PRELID3B, PREPL, PRICKLE2,
PRPF3, PRPF40A, PRRC2B, PRRC2C, PRSS23, PRXL2A, PSD4, PSMA7, PSMB3, PSMB6, PSMC4, PSMD2, PSMD6, PSMD7, PTOV1, PTP4A1, PTPN1, PTPRK, PTTG1IP, PXDN, QPRT, RAB29, RACK1, RALGAPA1, RANBP2,
RAPH1, RARS2, RAVER1, RB1CC1, RBL2, RC3H2, RCC2, RDH11, RERE, REXO4, RIN2, RNF169, RNF223, RPL34, RPLP1, RPS13, RPS19, RPS27A, RPS27L, RPS6KA3, RRM2B, RSBN1L, RSL1D1, S100A13, S100A14,
S100A6, S1PR3, SCD, SCRIB, SDK2, SEC16A, SECISBP2L, SELENOI, SEPTIN7, SEPTIN9, SESN3, SET, SETD2, SFTPA2, SFXN1, SH3BP5, SHB, SHC4, SIPA1L3, SLC12A2, SLC19A2, SLC26A2, SLC2A6, SLC35B1, SLC38A1,
SLC38A2, SLC39A10, SLC39A6, SLC3A2, SLC6A14, SLC6A6, SLFN5, SMC6, SMG5, SMIM14, SPIRE1, SPPL2A, SQLE, SQSTM1, SRRM2, SRSF3, SSR4, ST3GAL1, STARD10, STAT3, STIP1, STOM, STRN3, STT3B, SUCLG1,
SUCO, SULF2, SUN1, SYNGR2, SYT10, SYTL2, TAB2, TACC1, TAOK1, TASOR2, TBC1D8, TBC1D9, TBX2, TCEAL4, TENT5A, TET2, TFF3, TFRC, TGFBRAP1, TGOLN2, THBD, THEM6, TIMP3, TIPARP, TM9SF3,
TMBIM6, TMED8, TMEM150C, TMEM178B, TMEM59, TMF1, TOB1, TOM1L2, TOR1A, TOX4, TP53INP1, TPBG, TRAFD1, TRIM56, TRIP11, TSC22D3, TTPAL, TUFM, TXN2, TXNL4A, TXNRD1, UBA52, UBC, UBL4A, UBN1,
UCP2, UGDH, ULK1, USP49, USP54, VAV3, VCP, VEZF1, WASL, WNK1, XBP1, XPC, YBX1, YME1L1, YWHAG, ZBTB38, ZBTB7A, ZKSCAN1, ZNF148, ZNF276, ZNF507, ZNF654, ZNF681, ZNF91

Down-regulated or lower (499):
ADAMTS19, ADARB1, ADIPOR2, ADISSP, ADNP, AFAP1, AGAP1, AGPAT3, AK1, ANKIB1, ANKRD17, ANKRD28, ANP32B, APBB2, APPBP2, AREG, ARFGEF2, ARHGAP11B, ARID1A, ARID1B, ARL15, ARMH3, ARSG, ARTN, ASCC3,
ASPM, ATAD2, ATP9A, ATXN1, ATXN7L1, AUTS2, BAZ1A, BAZ1B, BCAS1, BCAS3, BCAS4, BCL2, BCLAF1, BICD1, BIRC6, BLM, BMPR2, BRCA1, BRCA2, BRI3BP, BRIP1, BTBD9, CA12, CACNG4, CADM1,
CALCR, CAMKMT, CAND1, CAPZB, CCDC170, CCNF, CCNY, CDC42SE2, CDK17, CELF1, CELSR1, CELSR2, CENPB, CEP128, CEP95, CHD6, CLTC, CMSS1, CNKSR3, COG5, COP1, COPE, COPG2, CPA6, CREB1,
CSAD, CSE1L, CST3, CTBP2, CTNND2, CUL5, CUX1, CXXC5, CYP20A1, CYRIB, DBF4, DCAF5, DCAKD, DCDC2, DDX56, DEK, DENND1A, DEPDC1B, DEPTOR, DGKH, DHDDS, DHTKD1, DIAPH1, DIAPH3, DIP2A,
DIP2C, DLGAP5, DNA2, DNMBP, DSTYK, DTNA, DTNB, DYNC2I2, ECE1, ECPAS, EEF2, EHBP1, EIF2AK2, EIF3E, EIF5AL1, ELAPOR1, ELF2, ELOF1, ELP2, EMP2, ENAH, ENO1, ENOSF1, ENSA, EPHA4,
ERBIN, ERO1A, ESR1, ESRP1, EVL, EVPL, EXOC4, EXOC6, EXT1, FAF1, FAM120B, FAM234A, FANCA, FANCC, FBXL17, FBXO11, FBXO34, FBXW4, FHIP1A, FHIT, FKBP4, FLNA, FNBP4, FRMD5, FUS,
GALNT10, GAPDH, GDI2, GFRA1, GID8, GNGT1, GPATCH2, GPC6, GPHN, GRB2, GREB1, GSE1, GSK3B, GTF2A1, GTF2IRD1, H1-10, H3-3B, HDGFL3, HEATR5B, HECW2, HIPK2, HIVEP3, HM13, HMCN1, HMGB1,
HNRNPA2B1, HNRNPC, HNRNPF, HS3ST3A1, HSP90AA1, HSP90B1, ICA1, IFT88, IGF1R, ILKAP, IMMP2L, INPP4A, ITSN1, JAK2, JARID2, JMJD1C, KAT6B, KAZN, KCNK6, KDM2A, KDM3B, KHDRBS1, KIAA1328, KIF14, KIF1B,
KIF20B, KIF21A, KMT2A, KMT2C, KMT2E, KMT5B, KPNB1, LARGE1, LIMS1, LLGL2, LMBR1, LRBA, LRCH1, LRP1B, MACF1, MACROD2, MAP3K20, MAP4, MAPK1IP1L, MAPK9, MAPT, MARK3, MAST4, MBNL1, MCCC2,
MCM4, MED12L, MED13L, MGMT, MIB1, MKI67, MLLT10, MMAB, MMS22L, MPP2, MPP7, MRTFB, MSH2, MTCL2, MTDH, MUC16, MYO5C, MZT2A, N4BP2L2, NAA25, NARS2, NBEAL1, NCOA3, NDUFS5, NEBL,
NEDD4, NEMF, NEO1, NFATC2IP, NHERF1, NHP2, NHSL1, NOP58, NPAS3, NPM1, NRCAM, NRIP1, NSD2, NSMCE2, NT5C2, NT5C3A, NUCKS1, NUMB, NUP133, NVL, NXNL2, OPA3, OSBPL10, P4HB, PACS1,
PAFAH1B1, PAN3, PARD6B, PARK7, PARN, PATJ, PBX1, PDXDC1, PDXK, PFN1, PHACTR2, PHACTR4, PI4KA, PIK3CB, PIK3R1, PITPNC1, PKN2, PKP4, PLXDC2, PLXNA4, PMEPA1, PNKD, POLA2, POLK, POTEF,
POU2F1, PPCDC, PPDPF, PPP6R2, PREX1, PRKCA, PRKCE, PRKCI, PRLR, PRPF6, PRR11, PTGES3, PTPRA, PTPRG, PTRH2, PUM1, PUS7, RAB22A, RAB31, RABGAP1L, RAD51B, RAD9A, RAN, RANBP17, RARA,
RASA2, RASSF8, RBFOX2, RBM6, RC3H1, RCOR1, REPS1, RERG, REV3L, RFWD3, RHEB, RIMS2, RMND1, ROCK1, RORA, RPL10A, RPL12, RPL13A, RPL15, RPL19, RPL23A, RPL29, RPL30, RPL32, RPL36,
RPL37A, RPL39, RPL7A, RPLP0, RPRD2, RPS17, RPS18, RPS2, RPS21, RPS29, RPS5, RPS6KB1, RUNX1, SATB2, SCUBE2, SDK1, SEC63, SEMA3C, SEPTIN6, SERPINA2, SERPINA3, SETD5, SETDB1, SFPQ, SFSWAP,
SFXN2, SH3D19, SHANK2, SHLD2, SIDT1, SIL1, SIPA1L1, SKA2, SLC24A3, SLC39A11, SLC7A1, SLC7A2, SLC9A7, SLX4IP, SMARCA4, SMG1, SMG6, SMURF2, SMYD3, SNX14, SNX29, SNX5, SNX6, SPATS2, SPG11,
SPIDR, SPTLC2, SRGAP1, SRMS, SRPK2, SRRM1, SSH2, ST8SIA6, STAU2, STC2, STRBP, SVIL, SYCP2, SYNE2, SYT1, SYT12, TAF1, TAMM41, TANC2, TASP1, TBC1D5, TBL1X, TCF12, TEAD1, TENM3,
TFDP2, TFF1, THOC2, THSD4, TIAM1, TJP1, TLE1, TLK2, TMEM131, TMEM64, TMOD3, TMPRSS4, TNPO1, TNRC6A, TNRC6C, TOP2A, TPD52L1, TPI1, TPM3, TPR, TRA2A, TRAPPC9, TRIM33, TRIM37, TRIO,
TRPM7, TSC22D1, TSPAN15, TTLL10, TUBA1B, TUBB, TUBB4B, TUBD1, TYW1, UBAP2, UBE2E2, UBE2H, UBE2K, UBR5, UBTF, UBXN4, USP15, USP32, USP34, VAV2, VKORC1L1, VMP1, VPS13A, VPS13B, VPS53,
VTI1A, WAC, WASF2, WASHC5, WDR73, WWC1, WWOX, WWP1, XPO4, ZCCHC7, ZDHHC20, ZFAND6, ZFHX3, ZFR, ZHX3, ZMIZ1, ZMYM2, ZMYND11, ZMYND8, ZNF106, ZNF609, ZNF652, ZRANB3, ZSWIM5
